Organism: Homo sapiens
Source: Enrichr library LINCS L1000 Chem Pert
Set type: genes differentially expressed after treatment with a drug or compound
Resource: https://clue.io/

Up-regulated or higher (73):
- C1R (complement C1r)
- APOLD1 (apolipoprotein L domain containing 1)
- ASPN (asporin)
- IFI16 (interferon gamma inducible protein 16)
- FRY (FRY microtubule binding protein)
- C1orf54 (chromosome 1 open reading frame 54)
- MCL1 (MCL1 apoptosis regulator, BCL2 family member)
- MT1H (metallothionein 1H)
- SSX1 (SSX family member 1)
- IL13RA2 (interleukin 13 receptor subunit alpha 2)
- GFPT2 (glutamine--fructose-6-phosphate transaminase 2)
- MXRA5 (matrix remodeling associated 5)
- KCNJ16 (potassium inwardly rectifying channel subfamily J member 16)
- IFITM1 (interferon induced transmembrane protein 1)
- VNN1 (vanin 1)
- ABCG1 (ATP binding cassette subfamily G member 1)
- KDM5A (lysine demethylase 5A)
- GALC (galactosylceramidase)
- SERPING1 (serpin family G member 1)
- ETV1 (ETS variant transcription factor 1)
- ALG13 (ALG13 UDP-N-acetylglucosaminyltransferase subunit)
- TM4SF4 (transmembrane 4 L six family member 4)
- ACP5 (acid phosphatase 5, tartrate resistant)
- CPM (carboxypeptidase M)
- PTGS1 (prostaglandin-endoperoxide synthase 1)
- GPR65 (G protein-coupled receptor 65)
- PDCD4 (programmed cell death 4)
- MEIS2 (Meis homeobox 2)
- SOD2 (superoxide dismutase 2)
- NR4A2 (nuclear receptor subfamily 4 group A member 2)
- PER3 (period circadian regulator 3)
- CLU (clusterin)
- CRISPLD2 (cysteine rich secretory protein LCCL domain containing 2)
- MT1E (metallothionein 1E)
- DEFB1 (defensin beta 1)
- GALNT12 (polypeptide N-acetylgalactosaminyltransferase 12)
- KIF5C (kinesin family member 5C)
- THBD (thrombomodulin)
- KCNJ2 (potassium inwardly rectifying channel subfamily J member 2)
- FOXF1 (forkhead box F1)
- CHI3L1 (chitinase 3 like 1)
- GPR183 (G protein-coupled receptor 183)
- NLRP2 (NLR family pyrin domain containing 2)
- TDO2 (tryptophan 2,3-dioxygenase)
- ATP6V0E1 (ATPase H+ transporting V0 subunit e1)
- SORD (sorbitol dehydrogenase)
- PARP8 (poly(ADP-ribose) polymerase family member 8)
- IDE (insulin degrading enzyme)
- APOE (apolipoprotein E)
- STC1 (stanniocalcin 1)
- SCD5 (stearoyl-CoA desaturase 5)
- NXT2 (nuclear transport factor 2 like export factor 2)
- GAA (alpha glucosidase)
- LOC100286895 (cell division cycle 27 homolog pseudogene)
- AQP9 (aquaporin 9)
- BLNK (B cell linker)
- IL7R (interleukin 7 receptor)
- CLEC2B (C-type lectin domain family 2 member B)
- PLTP (phospholipid transfer protein)
- EGR1 (early growth response 1)
- HMGN4 (high mobility group nucleosomal binding domain 4)
- MT1F (metallothionein 1F)
- OS9 (OS9 endoplasmic reticulum lectin)
- SLC26A2 (solute carrier family 26 member 2)
- RHOV (ras homolog family member V)
- NR4A3 (nuclear receptor subfamily 4 group A member 3)
- RGS1 (regulator of G protein signaling 1)
- CADM1 (cell adhesion molecule 1)
- GPNMB (glycoprotein nmb)
- ENPEP (glutamyl aminopeptidase)
- SAMSN1 (SAM domain, SH3 domain and nuclear localization signals 1)
- SELPLG (selectin P ligand)
- NIBAN1 (niban apoptosis regulator 1)

Down-regulated or lower (66):
AKR1C1, AKR1C2, AKR1C3, ANXA3, APOD, ARPP19, CAST, CD24, CD36, CDC20, CDC42EP3, CEACAM6, CIAO3, CNN3, DHRS2, ERBB2, FABP4, FASN, GDF15, GLRX, GSTT1, HMOX1, HNRNPD, HSPA8, ID2,
IDI1, IGFBP4, IGFBP5, IGHM, KRT13, KRT81, LUC7L3, MAP4K4, MARCKS, MARCKSL1, MPO, MTUS1, NR2F2, OPN3, PCLAF, PCNA, PGAM1, PID1, PLAT, PLK1, PNP, RAE1, RBM34, RBP4, S100P,
SCAND1, SGCE, SHB, SMAD7, SPTBN1, ST6GAL1, SUPV3L1, TBL1XR1, TGFBI, TGFBR2, TIMM9, TUBB3, TXLNA, TYMS, VCAN, XBP1

Gene list: LJP007 HEPG2 24H-dinaciclib-0.37
